Organism: Homo sapiens
Source: ChEA3 benchmark signatures
Content: genes that go up after a single transcription factor is knocked out, knocked down or overexpressed (GEO study)

Genes (519):
GPRC5C, RPLP0, UGCG, ZFYVE26, WAC, LY6E, ARHGDIA, DDB1, GSPT1, NCOA4, ADAM15, UBC, UBE2V1, SLC3A2, FHL2, MTDH, LAPTM4B, TMED2, B4GALT1, XBP1P1, WWP1, RPL10A, RPS14, ATL3, PDZK1,
CFL1, NONO, TNPO1, TPX2, NHSL3, GARS1, GALNT18, ADAMTS15, GDI2, PDCD4, JPT2, SORL1, GOLGA4, UBE2D3, RPL4, CDC42BPB, RPL37A, YAP1, USP9X, EIF2S3, CALM1, MT-ND4L, PRKAR1A, LSG1, NHERF1,
RBBP7, EXOC7, ZMIZ1, PTGES3, FRS2, GREB1, CALM2, RPL35A, PNRC2, ESRP2, FXR1, CTSA, CCT4, SQSTM1, IGF2R, CTSD, HSPA5, BTG1, RPS25, RPS8, SLC22A23, ERLIN2, CCT6A, RPL41, CBX5,
EIF5A, RPS3, CLTC, NBR1, PIK3CB, UBR4, NACA, AP2B1, ERMP1, PRR13, TBL1XR1, SUN2, KDM4B, NFE2L1, RAP2C, SHOC2, GSTM3, RAD23B, EHF, AARS1, DHX9, UBA52, OGA, PKM, HSP90AA1,
RPS16, RPS15A, TRAF4, HECTD1, AHSA1, ANXA2, RPS2, RPS11, TMED9, CTNNB1, YARS1, CALM3, PRPF8, PTTG1, RNF10, PABPC4, ALDOA, RTN3, GNB4, PAPOLA, CS, RPS2P5, RPL8, ZFR, RPL18,
KIF1C, HSPB1, TNKS2, RALGPS2, ST13, LCOR, FTH1, G6PD, ACTR1A, MED13L, CTSB, FKBP4, HNRNPU, CHD4, RPS18, EEIG1, CCND1, RPL12, KPNB1, IPO7, P4HB, CLIP1, CCT2, RNF213, CRABP2,
TP53I3, IRF2BP2, CSDE1, DCAF7, XPOT, SLC39A1, HDGF, WSB2, HYOU1, RPL27A, EIF3H, KRT18, HUWE1, TMSB4X, LRPPRC, RPL26, RPL11, RPL30, RCC2, PRRC2A, ARF3, ABCC11, PRPF6, PPT1, MYBL1,
EEF1G, RPS13, MTOR, IARS1, ZNF664, DENR, STIP1, PSMB7, CTTN, PATJ, SERBP1, FOXA1, UBQLN4, MT-ND5, RPS5, IBTK, TWF1, SHMT2, CYP1B1, STK38, RPS3A, AMFR, NCKAP1, TUBB2A, SET,
CTNND1, CA12, SERF2, SNRNP200, TXNRD1, EEF2, JAK1, NCOA3, TPM3, MORF4L2, MATR3, RBBP8, NAA50, CTDSP2, PTP4A2, DDX5, PRRC2C, ARHGAP35, RPSA, EHD1, GHITM, CHORDC1, RPL17, COX6A1, KCTD20,
RPL37, EIF1, NF1, KRT19, EIF4B, WIPI1, SRRM2, SLC11A2, LAMP1, ITGB1, CSNK1A1, PRLR, CELSR1, ARL6IP1, SEPHS2, RPL27, SERP1, RPL13A, NOTCH2, TFRC, SBNO1, CAPRIN1, CDC27, TP53I11, EIF4A2,
ITPK1, PRDX1, PFKFB3, CNOT1, ARCN1, CCNB1, GNS, HSP90AB1, CHCHD2, RHOC, CCDC6, RPL23AP42, TXN, RHOB, RPL14, RPS4X, RPL15, CKAP5, NSF, CHD7, DICER1, PCBP2, RPS27, RPS20, GSE1,
BAZ2A, EIF3E, RNASE1, MYH9, TPT1, LGALS1, H3-3B, CCNG1, FZR1, NOMO2, YWHAZ, ENO1, JUP, EEF1A1, PABPC1, SYNGR2, RACK1, LAMP2, VDAC1, NOMO1, GALNT2, COL12A1, ATP2A2, SLC7A5, OLFM1,
GOLM1, SORT1, HNRNPH3, SEL1L, STC2, ANKRD52, TOP1, ENAH, RAB11FIP1, EIF3C, AREL1, SPINT1, TAX1BP1, PDS5A, GNAS, PLEKHB2, XYLT2, RMRP, SRPRA, RPS23, PRRC2B, RPL3, SEC61A1, HOMER2, SRSF6,
EPRS1, TRIM44, FMN1, F11R, HIPK3, NNT, ATP5F1B, MTHFD2, EPCAM, ARHGAP32, RPS21, CAND1, SPTAN1, RPL9, SNX19, SEPTIN9, KTN1, SON, PTPN11, HSPA9, BLTP2, CLU, KRT8, RPL39, RPS10,
REEP3, ASNS, BAG6, HIF1AN, HMGA1, EIF4G2, TMEM245, CCT3, RPL38, MAZ, BLTP3A, APLP2, DDX42, PPIA, IPO5, EIF5, SLC25A3, RTN4, UHMK1, RPL31, UBB, PGK1, TTC39A, RPL29, CANX,
AP2M1, KMT2D, JPT1, NRBP1, TCP1, WNK1, CXXC5, PIP4K2C, ADAM9, PARD6B, FYTTD1, DDX17, KIF3B, SUPT6H, CERS2, XPO1, WDR26, KIF13A, WWC3, MUC1, PGAM4, AHCYL1, RPL6, VDAC2, MAP3K1,
NSD1, RABEP1, DDOST, PTP4A1, CRKL, YWHAB, SLC40A1, ABCF1, TRAM1, NARS1, PDIA3, SFXN1, RPL7A, PTTG1IP, SEC24C, BTN3A3, CANT1, SUCO, EEF1A2, SLC25A6, RPL32, CTNNA1, S100A11, NPM1, AFF4,
PIEZO1, IL6ST, TPD52L1, FLNB, API5, GANAB, H1-0, SRP72, CCT8, PLBD2, ATP13A3, UCP2, TM9SF3, LARP1, STRBP, PLOD2, EIF3L, NPEPPS, EIF3D, ANLN, RPL23A, DCAF6, PPP2CA, PTGER3, ATP5PB,
RPL23, XRCC6, SETD5, KDM2A, AGO2, ZDHHC5, NQO1, SARS2, ESRP1, RPL22, HSPD1, TPD52L2, AVL9, DYNC1H1, RPL7, RPL5, PGR, CXCL12, PAK2, SNCG, GAPDH, NRIP1, EIF2S2, CCDC47, LIN28A,
CCT5, MT-ND2, SUDS3, TMBIM6, RPS19, HNRNPC, ARFGEF1, ST14, TMEM132A, PSMD2, DCP2, CDV3, MYOF, MICB, DDAH1, DDX21, ADGRG1, DLG5, YWHAE, AHNAK, PFN1, NUP210, MARS1, EIF4G1, RPS27A,
YBX1, YWHAG, RPL19, COXFA4, IMPDH2, ATF4, HNRNPUL2, LMO4, SCRN1, EEF1B2, KPNA2, ESR1, HEG1, DCTN5, APP, PLK2, DYNLL2, CAP1, ESYT1

Experiment: ZNF142 SIRNA T47D HUMAN GSE79586 RNASEQ UP
